# NFKB2 (DataSet_03_381)

Organism: Homo sapiens
Source: KnockTF
Method: differential expression after knockdown or knockout of a transcription factor or cofactor; direction is not given

Most changed genes, in the source's order (500):
SERPINB2, ICAM4, DRD1, BCL2A1, PRR9, SSTR1, PNLIPRP3, GLIPR1L2, ANO9, YPEL1, IL33R, IL24, SLAMF8, KIFC1, CCL20, EMX1, MMP1, IL1B, BTNL8, TRAF1, EID3, KLK1, SPANXN4, CDH6, ZBTB7C,
MAT1A, FOXA1, GPR65, S100A9, TTBK1, FRMPD2, BTBD16, GCNT7, AMPD3, SLCO2B1, OLFML2A, CSF2, SEMA3B, NXPH2, PLCH1, IL23A, ACTL8, PROKR1, INO80D, MOGAT3, PRSS23, TMPRSS13, LRRC37A3, KRTAP20-4, HLA-DQB1,
SLC30A2, GPR17, FGD3, IGFN1, TMCC3, TXNIP, PTGIR, EFEMP1, PLCXD3, G0S2, HSPB7, ISL1, LCP2, GTF2IRD2, BATF, ATCAY, DENND1C, LOC100129083, ARSD, MGP, SNCB, SCNN1A, HSD17B3, CES1P2, CSRP3,
CAMK1G, TRPV3, RYR2, GBP5, STYXL2, SLC22A13, CCR1, PCDHGB3, MTMR7, BBOX1, CD5, CPNE7, SLC7A9, BIRC3, FXYD6, CHRNA9, HOXD11, EPHA4, CCDC144A, COL6A5, SACK1A, CREG2, ID4, TNFRSF17, CHODL,
NEURL3, EPN3, H4C2, IL1A, MMP9, S100A14, OR1C1, LCT, EVC2, ELOVL2, FGD2, FKBP2, EFNB2, USP6, ALOX12P2, ST8SIA5, PCBP3, IL1RAPL2, VNN1, PCDHGC5, SAA2, TNFSF8, SLCO2A1, SLC28A3, HAVCR2,
CDCP1, OLR1, LGR5, NPAS3, SPTA1, CTSS, SLC6A19, PRDM12, POU2F3, ZNF469, MAGEE2, CXCL3, IL4I1, IL34, MAPK4, SNORA69, PRRX1, LAMB4, C5, ANKRD30B, ALDH3B1, HTR6, ZBTB8B, CFAP141, FCGR2A,
LRRTM1, RFX8, FAM184B, CCDC158, C4orf51, VTRNA1-2, TULP1, NACAD, FER1L6, DNAI1, NLRP6, OR2AT4, PIWIL4, SLC37A4, HIGD1C, KRT78, SNORD127, AK7, ACTC1, ISLR2, GSG1L, SMPD3, PRPF8, SLC47A2, PLEKHM1,
TNFRSF11A, SIGLEC10, ASIP, MIR125B2, LOC100132831, SPANXD, SCN2B, ADRA2C, ITGB3, EGOT, HOXC5, TNIP3, PI3, C6orf58, ERBB3, OPRK1, AP3B2, GAGE1, SYNPO2L, MEGF6, MRGPRX4, OTOS, NPR3, SUPT3H, MIR3153,
GRIN3A, KLHL35, LRRC32, ACKR5, GGT5, RPA4, SPANXN1, HADHA, NOTUM, LRFN5, C1orf54, HRG, NXPH3, CD300C, AKR1A1, BLMH, ADAMTS15, ANTXR2, RCSD1, TM4SF19, PBX1, SOX2, TMT1A, SLITRK6, NOL4,
ST6GALNAC2, CSRP2, HEPHL1, KISS1, SNORA44, HPCA, GJB5, AGBL4, DAB1, IL23R, CD160, NPR1, HSPA7, TNFSF18, MIR3124, COLEC11, BCYRN1, LOC100133920, SIDT1, ROPN1B, EEFSEC, COL6A6, TF, LXN, TP63,
TLR10, COL25A1, ACOT12, PPP1R10, WDR46, C6orf141, LOC541473, MYL10, KLRG2, SYK, FBP1, PTGES, C9orf163, DRGX, AGAP6, CALCB, USH1C, LDHAL6A, SLC5A12, TSPAN18, ZBTB16, AICDA, MYO1A, FGF9, ZAR1L,
SOHLH2, SUGT1P3, F7, RNF151, CMTM2, VPS53, SNORD91A, PIK3R5, SHISA6, KCNJ12, SRCIN1, IFI35, PYY, FHOD3, CD93, FAM156B, SCIN, PRR16, HTR2A, SSTR5, MMP3, CD180, NOX4, FLRT3, NRN1,
SLC8A3, ZNF385B, RAD51, FAM167B, IL2RG, CD200, MYCN, LYPD6, XIRP1, GARIN2, CA7, FOXS1, NFKB2, LZTS1, LRG1, SMAD6, MMP7, CCDC28A, COL5A1, CRMP1, FETUB, GP5, ZNF716, ZMAT4, KCNB2,
LINC02872, MRC1, PTPRQ, PDX1, TGM5, NPPB, PHYHD1, IMPA2, OR2T8, SIGLEC15, MMP10, NDRG1, GARIN1A, UCKL1-AS1, TLL1, SUCLG1, LORICRIN, HSPB3, CCHCR1, SLC6A13, HERC2, CDH20, GUCY1A2, DRC9, SEMA6D,
LMCD1, CTNNA2, C1QL2, KCNV1, SPEF1, DOCK4, SH3KBP1, REEP1, NPFFR1, IDH2, NEURL1B, CCDC63, BTD, TRAM2, ABCA3, CRAT, HOXD10, TAGLN3, GPX7, HCLS1, C14orf132, CXCL5, CD3D, SH2B1, GBP2,
BMF, CSGALNACT2, IGLON5, TIGD4, MIR646HG, GOLT1A, TNFRSF18, ESPN, ANGPTL7, AGMAT, MST1P2, XKR8, TMEM61, LCE1B, KCNN3, LOC440700, GPR52, CHIT1, MIR3916, LOC400940, HAAO, ABCG8, FEV, SNORD82, CCR4,
FAM107A, IMPG2, ALG1L2, SNORA58, BEND4, TEC, GSX2, KDR, TMEM150C, SLC10A6, POU4F2, FGG, SNORD72, SNORA47, OTP, LOC644936, SCARNA18, PRPH2, LINC03040, ZC3H12D, COL28A1, AGR2, GTF2IRD2B, STEAP4, EPO,
LHFPL3, GARIN1B, ARHGEF35, GBX1, MSRA, XKR6, RALYL, SLEAR, COL14A1, ADCK5, DMRT2, HNRNPA3P1, OIT3, HPSE2, CEND1, ABCC8, PAMR1, IQSEC3, KLRD1, DUSP16, TMEM132D, CPB2, ATP10A, ENTREP2, CHRM5,
GLDN, MIR2116, TMC3, PRSS33, AQP8, SHMT1, SLFN14, TAF15, MYO19, CA4, ZNF714, LOC644189, APOC1, ELSPBP1, KCNQ2, SH3BGR, HORMAD2, DMC1, SCUBE1, MAGEB6, SPIN2A, GPR50, PLCXD2, TP73, ZNF157,
TRPC6, CHDH, EPS8L1, OSBPL5, CFAP95, USH1G, CYP27C1, HS3ST3A1, ALPL, PTGR2, TMSB15A, CHST6, SLC44A1, JDP2, LOC100499194, SACK1B, ARHGAP22, TNFAIP2, SH3GLB2, C21orf58, PCYT1B, TCEAL2, MPZ, HLA-A, ANKFN1
